# Expression In Retina Of 3 Wk R7E Spinocerebellar Ataxia 7 Mice GSE3634

Organism: Homo sapiens
Source: Enrichr library HDSigDB Human 2021
Set type: gene signatures collected for Huntington's disease research
Resource: https://www.hdinhd.org/

Genes (79):
- OPN1LW (opsin 1, long wave sensitive)
- TM7SF3 (transmembrane 7 superfamily member 3)
- SLK (STE20 like kinase)
- BUB1B (BUB1 mitotic checkpoint serine/threonine kinase B)
- MGLL (monoglyceride lipase)
- ZNF24 (zinc finger protein 24)
- PNKD (PNKD metallo-beta-lactamase domain containing)
- PDE8A (phosphodiesterase 8A)
- SUB1 (SUB1 regulator of transcription)
- TOR2A (torsin family 2 member A)
- CCKBR (cholecystokinin B receptor)
- INTS14 (integrator complex subunit 14)
- FLAD1 (flavin adenine dinucleotide synthetase 1)
- UNC119 (unc-119 lipid binding chaperone)
- LENEP (lens epithelial protein)
- BTG2 (BTG anti-proliferation factor 2)
- PCP4L1 (Purkinje cell protein 4 like 1)
- THUMPD1 (THUMP domain 1 NAT10 acetyltransferase adaptor)
- TP53INP2 (tumor protein p53 inducible nuclear protein 2)
- ENTPD4 (ectonucleoside triphosphate diphosphohydrolase 4)
- RIOK1 (RIO kinase 1)
- TKT (transketolase)
- FUT8 (fucosyltransferase 8)
- GULOP (gulonolactone (L-) oxidase, pseudogene)
- ING1 (inhibitor of growth family member 1)
- ELOVL2 (ELOVL fatty acid elongase 2)
- CEND1 (cell cycle exit and neuronal differentiation 1)
- DCAF4 (DDB1 and CUL4 associated factor 4)
- HMGN5 (high mobility group nucleosome binding domain 5)
- OPN1MW2 (opsin 1, medium wave sensitive 2)
- ANKRD33 (ankyrin repeat domain 33)
- IMPDH1 (inosine monophosphate dehydrogenase 1)
- PIGP (phosphatidylinositol glycan anchor biosynthesis class P)
- KCNIP4 (potassium voltage-gated channel interacting protein 4)
- PIGO (phosphatidylinositol glycan anchor biosynthesis class O)
- CNGB1 (cyclic nucleotide gated channel subunit beta 1)
- MPP4 (MAGUK p55 scaffold protein 4)
- RNASET2 (ribonuclease T2)
- NFYA (nuclear transcription factor Y subunit alpha)
- FAAP20 (FA core complex associated protein 20)
- TDRD7 (tudor domain containing 7)
- CRX (cone-rod homeobox)
- DCAF4L2 (DDB1 and CUL4 associated factor 4 like 2)
- OPN1MW3 (opsin 1, medium wave sensitive 3)
- GRWD1 (glutamate rich WD repeat containing 1)
- LIMD1 (LIM domain containing 1)
- BMERB1 (bMERB domain containing 1)
- EML3 (EMAP like 3)
- OPN1MW (opsin 1, medium wave sensitive)
- BASP1 (brain abundant membrane attached signal protein 1)
- GUCD1 (guanylyl cyclase domain containing 1)
- APBA2 (amyloid beta precursor protein binding family A member 2)
- AKR1B15 (aldo-keto reductase family 1 member B15)
- GNB3 (G protein subunit beta 3)
- MBP (myelin basic protein)
- ALDH8A1 (aldehyde dehydrogenase 8 family member A1)
- MAB21L1 (mab-21 like 1)
- CTSZ (cathepsin Z)
- PTTG1IP (PTTG1 interacting protein)
- BTC (betacellulin)
- PPA1 (inorganic pyrophosphatase 1)
- ERAP1 (endoplasmic reticulum aminopeptidase 1)
- YIF1A (Yip1 interacting factor homolog A, membrane trafficking protein)
- SPOCK1 (SPARC (osteonectin), cwcv and kazal like domains proteoglycan 1)
- PTER (phosphotriesterase related)
- RGS4 (regulator of G protein signaling 4)
- RSAD2 (radical S-adenosyl methionine domain containing 2)
- LHX2 (LIM homeobox 2)
- CALB1 (calbindin 1)
- DERA (deoxyribose-phosphate aldolase)
- FABP7 (fatty acid binding protein 7)
- DCAF4L1 (DDB1 and CUL4 associated factor 4 like 1)
- DPYSL4 (dihydropyrimidinase like 4)
- GP2 (glycoprotein 2)
- AKR1B10 (aldo-keto reductase family 1 member B10)
- ACADVL (acyl-CoA dehydrogenase very long chain)
- CNNM2 (cyclin and CBS domain divalent metal cation transport mediator 2)
- PPEF2 (protein phosphatase with EF-hand domain 2)
- MBD4 (methyl-CpG binding domain 4, DNA glycosylase)

Study: GSE3634
